# CPC014 A549 24H-v2264-10.0

Organism: Homo sapiens
Source: Enrichr library LINCS L1000 Chem Pert
Set type: genes differentially expressed after treatment with a drug or compound
Resource: https://clue.io/

Up-regulated or higher (70):
- AAGAB (alpha and gamma adaptin binding protein)
- ABI2 (abl interactor 2)
- AIMP2 (aminoacyl tRNA synthetase complex interacting multifunctional protein 2)
- ALG12 (ALG12 alpha-1,6-mannosyltransferase)
- ANO2 (anoctamin 2)
- AP1M2 (adaptor related protein complex 1 subunit mu 2)
- ARL6IP4 (ARF like GTPase 6 interacting protein 4)
- B3GALT2 (beta-1,3-galactosyltransferase 2)
- BAHD1 (bromo adjacent homology domain containing 1)
- BAZ2A (bromodomain adjacent to zinc finger domain 2A)
- BFSP2 (beaded filament structural protein 2)
- BHMT (betaine--homocysteine S-methyltransferase)
- CALCOCO1 (calcium binding and coiled-coil domain 1)
- CASC3 (CASC3 exon junction complex subunit)
- CASP1 (caspase 1)
- CD320 (CD320 molecule)
- CDC5L (cell division cycle 5 like)
- CDK1 (cyclin dependent kinase 1)
- CHMP1B (charged multivesicular body protein 1B)
- CHRNG (cholinergic receptor nicotinic gamma subunit)
- CIB2 (calcium and integrin binding family member 2)
- CNPY2 (canopy FGF signaling regulator 2)
- CPNE6 (copine 6)
- CTBP2 (C-terminal binding protein 2)
- CTSZ (cathepsin Z)
- CYP2A7 (cytochrome P450 family 2 subfamily A member 7)
- CYP4F11 (cytochrome P450 family 4 subfamily F member 11)
- DNASE1L1 (deoxyribonuclease 1 like 1)
- DOCK9 (dedicator of cytokinesis 9)
- DTWD1 (DTW motif tRNA-uridine aminocarboxypropyltransferase 1)
- ETHE1 (ETHE1 persulfide dioxygenase)
- FKBP1A (FKBP prolyl isomerase 1A)
- FRS2 (fibroblast growth factor receptor substrate 2)
- GAL (galanin and GMAP prepropeptide)
- GPAA1 (glycosylphosphatidylinositol anchor attachment 1)
- GSDME (gasdermin E)
- HCN2 (hyperpolarization activated cyclic nucleotide gated potassium and sodium channel 2)
- HEMK1 (HemK methyltransferase 1, mitochondrial release factors N(5)-glutamine)
- HLA-DMA (major histocompatibility complex, class II, DM alpha)
- HLF (HLF transcription factor, PAR bZIP family member)
- HSF4 (heat shock transcription factor 4)
- HTR5A (5-hydroxytryptamine receptor 5A)
- KDSR (3-ketodihydrosphingosine reductase)
- KLHL21 (kelch like family member 21)
- LDB3 (LIM domain binding 3)
- NSUN5P1 (NSUN5 pseudogene 1)
- NTRK2 (neurotrophic receptor tyrosine kinase 2)
- PEA15 (proliferation and apoptosis adaptor protein 15)
- PLXDC1 (plexin domain containing 1)
- PXN (paxillin)
- RPN1 (ribophorin I)
- SGF29 (SAGA complex associated factor 29)
- SH3BP5 (SH3 domain binding protein 5)
- SKIC2 (SKI2 subunit of superkiller complex)
- SLC38A6 (solute carrier family 38 member 6)
- SPPL2B (signal peptide peptidase like 2B)
- SPTAN1 (spectrin alpha, non-erythrocytic 1)
- SZRD1 (SUZ RNA binding domain containing 1)
- USP22 (ubiquitin specific peptidase 22)
- UTP25 (UTP25 small subunit processome component)
- ZNF821 (zinc finger protein 821)
- ZNF839 (zinc finger protein 839)
- ZNF93 (zinc finger protein 93)
- ZNHIT1 (zinc finger HIT-type containing 1)
- ZPBP (zona pellucida binding protein)
- ZRSR2 (zinc finger CCCH-type, RNA binding motif and serine/arginine rich 2)
- ZSCAN12 (zinc finger and SCAN domain containing 12)
- ZSCAN16 (zinc finger and SCAN domain containing 16)
- ZYX (zyxin)
- ZZEF1 (zinc finger ZZ-type and EF-hand domain containing 1)

Down-regulated or lower (74):
- ACAA1 (acetyl-CoA acyltransferase 1)
- ACTB (actin beta)
- AKTIP (AKT interacting protein)
- ALDH18A1 (aldehyde dehydrogenase 18 family member A1)
- ALOX5AP (arachidonate 5-lipoxygenase activating protein)
- ANK2 (ankyrin 2)
- ANXA2P1 (annexin A2 pseudogene 1)
- ANXA2P2 (annexin A2 pseudogene 2)
- APMAP (adipocyte plasma membrane associated protein)
- BBIP1 (BBSome interacting protein 1)
- BCL10 (BCL10 immune signaling adaptor)
- BEX4 (brain expressed X-linked 4)
- BLK (BLK proto-oncogene, Src family tyrosine kinase)
- BMAL1 (basic helix-loop-helix ARNT like 1)
- CASKIN2 (CASK interacting protein 2)
- CCDC144A (coiled-coil domain containing 144A)
- CCDC91 (coiled-coil domain containing 91)
- CCNC (cyclin C)
- CDC14A (cell division cycle 14A)
- CDC14B (cell division cycle 14B)
- CDC16 (cell division cycle 16)
- CES3 (carboxylesterase 3)
- CLN3 (CLN3 lysosomal/endosomal transmembrane protein, battenin)
- CLOCK (clock circadian regulator)
- CNOT3 (CCR4-NOT transcription complex subunit 3)
- CNOT8 (CCR4-NOT transcription complex subunit 8)
- CRTAP (cartilage associated protein)
- CSGALNACT2 (chondroitin sulfate N-acetylgalactosaminyltransferase 2)
- CYSLTR2 (cysteinyl leukotriene receptor 2)
- DNAJC6 (DnaJ heat shock protein family (Hsp40) member C6)
- DUSP3 (dual specificity phosphatase 3)
- EDA (ectodysplasin A)
- EP300 (EP300 lysine acetyltransferase)
- ERGIC3 (ERGIC and golgi 3)
- FUBP1 (far upstream element binding protein 1)
- GAPDH (glyceraldehyde-3-phosphate dehydrogenase)
- HMOX1 (heme oxygenase 1)
- HSPH1 (heat shock protein family H (Hsp110) member 1)
- HUNK (hormonally up-regulated Neu-associated kinase)
- HUS1 (HUS1 checkpoint clamp component)
- IDH3G (isocitrate dehydrogenase (NAD(+)) 3 non-catalytic subunit gamma)
- IFI44L (interferon induced protein 44 like)
- IGFBP1 (insulin like growth factor binding protein 1)
- IL22RA1 (interleukin 22 receptor subunit alpha 1)
- IRF5 (interferon regulatory factor 5)
- KIAA0894
- KRT31 (keratin 31)
- L1CAM (L1 cell adhesion molecule)
- LOC100287483
- LSR (lipolysis stimulated lipoprotein receptor)
- MATCAP2 (microtubule associated tyrosine carboxypeptidase 2)
- MELK (maternal embryonic leucine zipper kinase)
- MFNG (MFNG O-fucosylpeptide 3-beta-N-acetylglucosaminyltransferase)
- MTCL1 (microtubule crosslinking factor 1)
- MYL9 (myosin light chain 9)
- NPAS1 (neuronal PAS domain protein 1)
- NPAS2 (neuronal PAS domain protein 2)
- NPHP4 (nephrocystin 4)
- NPR2 (natriuretic peptide receptor 2)
- NR4A3 (nuclear receptor subfamily 4 group A member 3)
- NRP1 (neuropilin 1)
- NTRK2 (neurotrophic receptor tyrosine kinase 2)
- PHC1 (polyhomeotic homolog 1)
- PLS1 (plastin 1)
- PPIA (peptidylprolyl isomerase A)
- PRKCI (protein kinase C iota)
- PSORS1C2 (psoriasis susceptibility 1 candidate 2)
- PTGDR (prostaglandin D2 receptor)
- SIRT3 (sirtuin 3)
- TAF6 (TATA-box binding protein associated factor 6)
- TCF12 (transcription factor 12)
- TM9SF3 (transmembrane 9 superfamily member 3)
- YRDC (yrdC N6-threonylcarbamoyltransferase domain containing)
- ZNF132 (zinc finger protein 132)
